# RFNG

Organism: Homo sapiens
Source: CM4AI KOLF21J CRISPRi Gene Perturbation Atlas, Harmonizome

Up-regulated genes (211):
CD3D, MARCOL, OOSP3, OTOR, GRAP2, SERPINC1, TMPRSS5, TNFRSF19, DNAJC22, KCNV2, GPR62, SLC5A1, AREL1, HAL, SLC5A7, CNTN6, CLEC2B, ZNF98, CYS1, FGF17, FOXA2, EDN2, TLR8, MS4A15, PLA2G4D,
NCBP2L, KCNN4, AVPR2, CD274, SNRPA1, OR8D4, CGB7, C2orf68, PODNL1, AMER2, CIDEA, RHOJ, PPBP, SLC22A13, UBA5, VSIR, PSORS1C1, SPANXC, GPR150, GCM2, GREM1, LIX1, PITPNM1, ANKK1, SPEM1,
FOXK1, CD8B, TMEM158, GPRC6A, SPATA4, STIM2, NR1H4, CSNK1G2, CIB3, FAM163B, MAGEB1, ZSWIM2, THAP12, RHCG, FATE1, SIX6, COCH, ZNF80, PLXND1, HUWE1, ALOX15B, ZNF345, GDF11, GBP3, EXTL1,
EMX2, DOK2, NDP, BSPH1, SLC16A14, KCNA7, RSAD2, C21orf140, CFAP97D1, HLA-DQB2, VAPA, SOX18, ADGRE1, TSPAN19, NEU4, SHISA4, THBS3, NLRP6, TRIM3, VWA8, PCDHGB3, APOC4, LY6S, ERVV-1, LMAN1L,
EPN2, OR5H2, TMIGD3, PROSER2, PRSS54, PPP1R14C, TDO2, FKBP1C, MTMR8, TPRG1, CYP24A1, TAS2R13, MS4A4E, H3-5, KLF1, TM4SF1, EPO, FADS6, TOPAZ1, MS4A14, OR56B2, STOML3, XXYLT1, PIK3R6, EFCAB12,
GOLGA8K, SMIM19, PRG2, CGB2, EVPLL, NDRG1, MAP4K4, CACNA1S, GALNT14, PNMA8A, KLHL1, XPNPEP2, TTC24, TRIM31, AR, PCDHA7, SPMIP11, PRR12, RNASE13, FSCN2, ALDOB, NANOS1, NXT1, WFDC6, FOXO4,
RPL10L, WNT16, A3GALT2, PLIN1, PRF1, IL22RA1, FAM9B, STRA8, CLCF1, SENP8, SPDYE2B, VWF, LTB4R2, VCAM1, CYP2W1, OC90, MCCD1, RGPD3, CHRNB3, CHRD, RGCC, ZCRB1, PTH, FBXL7, MOCOS,
LIPJ, IFNE, BTK, PIK3R5, CAGE1, SLC2A5, TNFRSF6B, AGTR1, OLA1, KRT15, DMPK, SLC22A16, CHI3L2, HMGCLL1, DEFA5, SLC22A10, ALDH3A1, UTS2R, AMER3, FOXC1, FAM217B, FOXD1, ZMYND10, IL2RA, ACTL7A,
ADAMDEC1, KL, VTCN1, DSPP, TRPM5, CATIP, PCDHGB2, SIGLEC11, TAS2R1, PRR20G, H2BC3
